dl-alpha tocopherol-4961
Homo sapiens, Harmonizome dataset CMAP Signatures of Differentially Expressed Genes for Small Molecules

Set type: small molecule perturbation
Association: gene-small molecule associations by differential expression of gene following small molecule perturbation
Measurement: gene expression by microarray

Increased expression (97):
- CLCN7 (Cl-/H+ antiporter 7)
- HOXB2 (homeobox B2)
- H4C5 (H4 clustered histone 5)
- KDM4B (lysine demethylase 4B)
- ARHGAP33 (Rho GTPase activating protein 33)
- LINC00597 (long independently transcribed non-coding RNA 597)
- SLC8A2 (solute carrier family 8 member A2)
- COL1A2 (collagen type I alpha 2 chain)
- CDADC1 (cytidine and dCMP deaminase domain containing 1)
- RTEL1 (regulator of telomere elongation helicase 1)
- DST (dystonin)
- COL6A1 (collagen type VI alpha 1 chain)
- ABCB9 (ATP binding cassette subfamily B member 9)
- CUL9 (cullin 9)
- DOCK6 (dedicator of cytokinesis 6)
- SCN1B (sodium voltage-gated channel beta subunit 1)
- ZBED4 (zinc finger BED-type containing 4)
- PITX1 (paired like homeodomain 1)
- KCNH2 (potassium voltage-gated channel subfamily H member 2)
- HIVEP2 (HIVEP zinc finger 2)
- MCAM (melanoma cell adhesion molecule)
- CLTA (clathrin light chain A)
- SLC7A1 (solute carrier family 7 member 1)
- GPC1 (glypican 1)
- PLAU (plasminogen activator, urokinase)
- CAMK1 (calcium/calmodulin dependent protein kinase I)
- SND1-IT1 (SND1 intronic transcript 1)
- GPC3 (glypican 3)
- RUNX1 (RUNX family transcription factor 1)
- ARHGAP44 (Rho GTPase activating protein 44)
- MYO1F (myosin IF)
- NLGN1 (neuroligin 1)
- AUTS2 (activator of transcription and developmental regulator AUTS2)
- GUCY1A2 (guanylate cyclase 1 soluble subunit alpha 2)
- TNS1 (tensin 1)
- IDS (iduronate 2-sulfatase)
- LRRFIP1 (LRR binding FLII interacting protein 1)
- DLG5 (discs large MAGUK scaffold protein 5)
- CFAP45 (cilia and flagella associated protein 45)
- MRPS18C (mitochondrial ribosomal protein S18C)
- TRAF3IP3 (TRAF3 interacting protein 3)
- FRMD4B (FERM domain containing 4B)
- CLBA1 (clathrin binding box of aftiphilin containing 1)
- STIM1 (stromal interaction molecule 1)
- LOC399491
- CLIC2 (CLIC family member 2)
- RETREG1 (reticulophagy regulator 1)
- P2RY4 (pyrimidinergic receptor P2Y4)
- SLC24A3 (solute carrier family 24 member 3)
- MFAP3L (microfibril associated protein 3 like)
- ADAM8 (ADAM metallopeptidase domain 8)
- SCAPER (S-phase cyclin A associated protein in the ER)
- PCDHGB5 (protocadherin gamma subfamily B, 5)
- GRM8 (glutamate metabotropic receptor 8)
- SFI1 (SFI1 centrin binding protein)
- DHRS12 (dehydrogenase/reductase 12)
- MUC3A (mucin 3A, cell surface associated)
- MTRF1L (mitochondrial translation release factor 1 like)
- COL14A1 (collagen type XIV alpha 1 chain)
- TRANK1 (tetratricopeptide repeat and ankyrin repeat containing 1)
- EFR3B (EFR3 homolog B)
- HPX (hemopexin)
- NF2 (NF2, moesin-ezrin-radixin like (MERLIN) tumor suppressor)
- RNF122 (ring finger protein 122)
- SLC2A1 (solute carrier family 2 member 1)
- CCZ1 (CCZ1 vacuolar protein trafficking and biogenesis associated)
- LEF1 (lymphoid enhancer binding factor 1)
- SLC1A7 (solute carrier family 1 member 7)
- BORCS6 (BLOC-1 related complex subunit 6)
- DLK2 (delta like non-canonical Notch ligand 2)
- TMCC2 (transmembrane and coiled-coil domain family 2)
- ZNF609 (zinc finger protein 609)
- TLR8 (toll like receptor 8)
- DAPK3 (death associated protein kinase 3)
- MAST3 (microtubule associated serine/threonine kinase 3)
- DDIT3 (DNA damage inducible transcript 3)
- DGCR5 (DiGeorge syndrome critical region gene 5)
- MAFF (MAF bZIP transcription factor F)
- CASKIN2 (CASK interacting protein 2)
- CAV2 (caveolin 2)
- MXD4 (MAX dimerization protein 4)
- KRT19P2 (keratin 19 pseudogene 2)
- NFKBIL1 (NFKB inhibitor like 1)
- LOX (lysyl oxidase)
- ZSCAN18 (zinc finger and SCAN domain containing 18)
- CCL27 (C-C motif chemokine ligand 27)
- ALDOB (aldolase, fructose-bisphosphate B)
- MYL4 (myosin light chain 4)
- RAB6A (RAB6A, member RAS oncogene family)
- CAVIN1 (caveolae associated protein 1)
- NEURL1 (neuralized E3 ubiquitin protein ligase 1)
- OGFR (opioid growth factor receptor)
- ATP2A3 (ATPase sarcoplasmic/endoplasmic reticulum Ca2+ transporting 3)
- LMF2 (lipase maturation factor 2)
- JHY (junctional cadherin complex regulator)
- PTDSS2 (phosphatidylserine synthase 2)
- HOMER3 (homer scaffold protein 3)

Decreased expression (98):
ACSL4 ARHGDIB BCL2L2 BEX4 C21orf91 CASP3 CCNE1 CCP110 CCT6B CEP97 CIDEB CLDN9 COCH CRBN CTNNBIP1 DEAF1 DHRS7B DNAJC24 FGD6 FPGS FRS2 FUT1 GALNT12 GEMIN8 GFPT2
GID4 GIT1 GPX2 GSTCD H1-3 H2AC13 H2AC18 H2BC11 H2BC17 HS3ST3A1 IFI27 IFI6 IGSF1 IRF9 ISG15 ITPKB KCTD20 LHX6 LMNB1 LOC730101 MAFB MBTD1 MDM4 MUL1 MVD
NDRG4 NPIPB15 NPY1R OAS3 PAFAH1B2 PGGT1B PLA2G12A PLCD1 PLEKHO1 POLL PTK6 PTPN9 R3HCC1L RBM42 REEP1 RPAP1 RPL13P5 SEMA4A SLC22A4 SLC25A21 SMPDL3B SOWAHC SRPX STAG3L4 STK16
SUV39H2 SYCP2 TAF15 TAF5L TIGAR TRABD TSPAN1 UBXN8 ULBP2 VGF VPS50 WASF1 ZBTB48 ZBTB6 ZCWPW1 ZIC1 ZNF14 ZNF16 ZNF165 ZNF33B ZNF787 ZNF862 ZSCAN31
